# CPC009 PC3 24H-BRD-K56593336-10.0

Organism: Homo sapiens
Source: Enrichr library LINCS L1000 Chem Pert
Set type: genes differentially expressed after treatment with a drug or compound
Resource: https://clue.io/

Up-regulated or higher (41):
- ADCYAP1 (adenylate cyclase activating polypeptide 1)
- ADH5 (alcohol dehydrogenase 5 (class III), chi polypeptide)
- AKT1 (AKT serine/threonine kinase 1)
- ALDOB (aldolase, fructose-bisphosphate B)
- APOE (apolipoprotein E)
- ASF1A (anti-silencing function 1A histone chaperone)
- ASRGL1 (asparaginase and isoaspartyl peptidase 1)
- BCR (BCR activator of RhoGEF and GTPase)
- BRAP (BRCA1 associated protein)
- CASP1 (caspase 1)
- CDH3 (cadherin 3)
- CDHR1 (cadherin related family member 1)
- CDKN2D (cyclin dependent kinase inhibitor 2D)
- CEP76 (centrosomal protein 76)
- CFH (complement factor H)
- COL8A2 (collagen type VIII alpha 2 chain)
- CPD (carboxypeptidase D)
- CTBP2 (C-terminal binding protein 2)
- CYP2R1 (cytochrome P450 family 2 subfamily R member 1)
- CYP2W1 (cytochrome P450 family 2 subfamily W member 1)
- DCUN1D4 (defective in cullin neddylation 1 domain containing 4)
- DPM2 (dolichyl-phosphate mannosyltransferase subunit 2, regulatory)
- ERLIN1 (ER lipid raft associated 1)
- HEBP1 (heme binding protein 1)
- HLTF (helicase like transcription factor)
- HOMER2 (homer scaffold protein 2)
- INVS (inversin)
- NOX4 (NADPH oxidase 4)
- OGT (O-linked N-acetylglucosamine (GlcNAc) transferase)
- PHKB (phosphorylase kinase regulatory subunit beta)
- PMM2 (phosphomannomutase 2)
- POLD4 (DNA polymerase delta 4, accessory subunit)
- PTK2B (protein tyrosine kinase 2 beta)
- RNF34 (ring finger protein 34)
- SMC1A (structural maintenance of chromosomes 1A)
- SMNDC1 (survival motor neuron domain containing 1)
- SYNGR3 (synaptogyrin 3)
- TBC1D1 (TBC1 domain family member 1)
- TFDP1 (transcription factor Dp-1)
- TGFB2 (transforming growth factor beta 2)
- UBQLN2 (ubiquilin 2)

Down-regulated or lower (51):
- ACOX1 (acyl-CoA oxidase 1)
- ADAMTS7 (ADAM metallopeptidase with thrombospondin type 1 motif 7)
- AK2 (adenylate kinase 2)
- AKR1C1 (aldo-keto reductase family 1 member C1)
- AMACR (alpha-methylacyl-CoA racemase)
- ARHGAP35 (Rho GTPase activating protein 35)
- ASMT (acetylserotonin O-methyltransferase)
- ATXN7L1 (ataxin 7 like 1)
- AURKA (aurora kinase A)
- BABAM2 (BRISC and BRCA1 A complex member 2)
- BCL6 (BCL6 transcription repressor)
- BHLHE40 (basic helix-loop-helix family member e40)
- CACNB2 (calcium voltage-gated channel auxiliary subunit beta 2)
- CALM1 (calmodulin 1)
- CALU (calumenin)
- CAPNS1 (calpain small subunit 1)
- CAPRIN1 (cell cycle associated protein 1)
- CASP10 (caspase 10)
- CCHCR1 (coiled-coil alpha-helical rod protein 1)
- CLN5 (CLN5 lysosomal BMP synthase)
- CNOT4 (CCR4-NOT transcription complex subunit 4)
- COIL (coilin)
- COPB2 (coat protein complex I subunit beta 2)
- COX7A2 (cytochrome c oxidase subunit 7A2)
- CPNE6 (copine 6)
- CTSE (cathepsin E)
- DCUN1D4 (defective in cullin neddylation 1 domain containing 4)
- ERN1 (endoplasmic reticulum to nucleus signaling 1)
- FDPS (farnesyl diphosphate synthase)
- FERMT2 (FERM domain containing kindlin 2)
- GAP43 (growth associated protein 43)
- GFPT1 (glutamine--fructose-6-phosphate transaminase 1)
- GPD2 (glycerol-3-phosphate dehydrogenase 2)
- GPR161 (G protein-coupled receptor 161)
- GRM4 (glutamate metabotropic receptor 4)
- HDAC6 (histone deacetylase 6)
- HLA-DRA (major histocompatibility complex, class II, DR alpha)
- LSR (lipolysis stimulated lipoprotein receptor)
- NPR2 (natriuretic peptide receptor 2)
- NRP1 (neuropilin 1)
- PIP4K2A (phosphatidylinositol-5-phosphate 4-kinase type 2 alpha)
- POP4 (POP4 ribonuclease P/MRP subunit)
- QTGAL (queuosine-tRNA galactosyltransferase)
- RAB27A (RAB27A, member RAS oncogene family)
- RETREG2 (reticulophagy regulator family member 2)
- RUVBL1 (RuvB like AAA ATPase 1)
- SLC35F2 (solute carrier family 35 member F2)
- SPAG7 (sperm associated antigen 7)
- TRAPPC6A (trafficking protein particle complex subunit 6A)
- TRIM2 (tripartite motif containing 2)
- ZNF83 (zinc finger protein 83)
